Organism: Homo sapiens
Source: Enrichr library LINCS L1000 Chem Pert
Set type: genes differentially expressed after treatment with a drug or compound
Resource: https://clue.io/

Up-regulated or higher (38):
- CCND2 (cyclin D2)
- CDH1 (cadherin 1)
- CDH3 (cadherin 3)
- COL3A1 (collagen type III alpha 1 chain)
- CTSK (cathepsin K)
- CYP51A1 (cytochrome P450 family 51 subfamily A member 1)
- DCLK1 (doublecortin like kinase 1)
- EDNRB (endothelin receptor type B)
- FLRT2 (fibronectin leucine rich transmembrane protein 2)
- FRZB (frizzled related protein)
- GAL (galanin and GMAP prepropeptide)
- GATA2 (GATA binding protein 2)
- GNPDA1 (glucosamine-6-phosphate deaminase 1)
- GPM6A (glycoprotein M6A)
- HEPH (hephaestin)
- ITM2A (integral membrane protein 2A)
- KCNN2 (potassium calcium-activated channel subfamily N member 2)
- KRT14 (keratin 14)
- LIPG (lipase G, endothelial type)
- LUM (lumican)
- MAPKAPK3 (MAPK activated protein kinase 3)
- MME (membrane metalloendopeptidase)
- MPO (myeloperoxidase)
- MRPS30 (mitochondrial ribosomal protein S30)
- NRN1 (neuritin 1)
- PRKX (protein kinase cAMP-dependent X-linked catalytic subunit)
- PTN (pleiotrophin)
- RHOBTB3 (Rho related BTB domain containing 3)
- SCG5 (secretogranin V)
- SERPINB5 (serpin family B member 5)
- SRPX (sushi repeat containing protein X-linked)
- STEAP1 (STEAP family member 1)
- TFRC (transferrin receptor)
- THBS4 (thrombospondin 4)
- UGT2B17 (UDP glucuronosyltransferase family 2 member B17)
- VAT1 (vesicle amine transport 1)
- WASF3 (WASP family member 3)
- ZBTB35 (zinc finger and BTB domain containing 35)

Down-regulated or lower (55):
- AQP3 (aquaporin 3 (Gill blood group))
- BCAM (basal cell adhesion molecule (Lutheran blood group))
- BCL6 (BCL6 transcription repressor)
- BNIP3L (BCL2 interacting protein 3 like)
- C5 (complement C5)
- CA12 (carbonic anhydrase 12)
- CD24 (CD24 molecule)
- CD44 (CD44 molecule (IN blood group))
- CD55 (CD55 molecule (Cromer blood group))
- CFD (complement factor D)
- CITED2 (Cbp/p300 interacting transactivator with ED-rich tail 2)
- CLU (clusterin)
- DAPK1 (death associated protein kinase 1)
- DKK1 (dickkopf Wnt signaling pathway inhibitor 1)
- EIF1AY (eukaryotic translation initiation factor 1A Y-linked)
- EPHX1 (epoxide hydrolase 1)
- FARP1 (FERM, ARH/RhoGEF and pleckstrin domain protein 1)
- FGA (fibrinogen alpha chain)
- FSTL1 (follistatin like 1)
- GAB2 (GRB2 associated binding protein 2)
- GNG11 (G protein subunit gamma 11)
- GOLM1 (golgi membrane protein 1)
- HBP1 (HMG-box transcription factor 1)
- HERPUD1 (homocysteine inducible ER protein with ubiquitin like domain 1)
- HLA-DRA (major histocompatibility complex, class II, DR alpha)
- HPGD (15-hydroxyprostaglandin dehydrogenase)
- IGFBP2 (insulin like growth factor binding protein 2)
- IGFBP4 (insulin like growth factor binding protein 4)
- IGFBP5 (insulin like growth factor binding protein 5)
- KCNJ15 (potassium inwardly rectifying channel subfamily J member 15)
- KCTD14 (potassium channel tetramerization domain containing 14)
- KRT18 (keratin 18)
- LITAF (lipopolysaccharide induced TNF factor)
- LOXL2 (lysyl oxidase like 2)
- LPAR1 (lysophosphatidic acid receptor 1)
- MAL (mal, T cell differentiation protein (MAL blood group))
- MAPK13 (mitogen-activated protein kinase 13)
- MDFIC (MyoD family inhibitor domain containing)
- MX2 (MX dynamin like GTPase 2)
- NUSAP1 (nucleolar and spindle associated protein 1)
- PAPSS2 (3'-phosphoadenosine 5'-phosphosulfate synthase 2)
- PCLAF (PCNA clamp associated factor)
- PEG10 (paternally expressed 10)
- PLK2 (polo like kinase 2)
- PXDN (peroxidasin)
- RNASE1 (ribonuclease A family member 1, pancreatic)
- S100A9 (S100 calcium binding protein A9)
- SATB1 (SATB homeobox 1)
- SNAP25 (synaptosome associated protein 25)
- TGM2 (transglutaminase 2)
- TMSB15A (thymosin beta 15A)
- TNFAIP2 (TNF alpha induced protein 2)
- TNFSF10 (TNF superfamily member 10)
- TST (thiosulfate sulfurtransferase)
- UCP2 (uncoupling protein 2)

Gene list: LJP005 A549 24H-enzastaurin-10
